GUSB
Homo sapiens, Enrichr library LINCS L1000 CRISPR KO Consensus Sigs

Set type: genes differentially expressed after knockdown, knockout, mutation or overexpression of the named gene
Resource: https://maayanlab.cloud/sigcom-lincs/#/Download

Up-regulated or higher (244):
ACAA2, ACAT2, ACOX2, ACYP2, ADH5, ADI1, ADORA2B, AHCY, AKAP7, AKR1C3, ALCAM, ANKRD49, APLP2, APPBP2, AQP4, ASF1A, ATG5, ATP5MC2, AURKB, B9D1, BAALC, BAD, BANK1, BAX, BAZ1A,
BEX1, BIRC5, BSG, CA2, CAAP1, CALR, CANX, CCP110, CD302, CD36, CDC42EP3, CDCA4, CDKN3, CEACAM5, CES1, CGRRF1, CHP1, CHRDL1, CHST2, CKAP2, CKB, CLC, CLCA1, CNOT8, CNR1,
COMMD8, COPE, COX16, CPA3, CPNE1, CRBN, CRIP2, CST3, CSTA, CXADR, CXCL14, DAZAP2, DCK, DCXR, DEFA5, DZIP1, EIF5A, ELANE, EMX2, ENPP2, F2R, F8, FABP1, FAM13B, FAM171A1,
FCER1A, FCN1, FHL1, FKTN, GALNT6, GAP43, GCA, GEMIN2, GGH, GINS2, GLCE, GLUL, GOLPH3L, GPD1L, GPM6A, GSTM3, HADH, HELLS, HMGB3, HOPX, HSBP1, HSDL2, HSPA13, HTRA1, IDH2,
IFT57, IGFBP2, ITGAE, KIF20A, KLF4, KLHDC8A, KLHL23, KRT20, LAMP5, LGALS1, LMNB1, LMO2, LMO3, LPL, LRRC40, LSM3, LYZ, LZTFL1, MAOA, MAP2K6, MARCKSL1, MAT2B, MDFIC, MEP1A, MNAT1,
MRPL39, MRTFB, MSMO1, MT1F, MYBL1, MYBPC1, NDUFA7, NETO2, NFASC, NFIB, NR1D2, NRGN, NUDT11, OSBPL11, OTULINL, PADI2, PAQR3, PAX6, PBX1, PCF11, PCK1, PCP4, PDE8A, PDGFC, PDP1,
PENK, PFKL, PHACTR2, PIGN, PIN1, PIP5K1B, PLAC8, PLCB1, PLEK, PLEKHF2, PNMA2, POLE2, POLG2, PPM1D, PPP1CB, PPP1R13B, PRKACB, PRKAG1, PRKCA, PRMT1, PRPF4, PRR5L, PSIP1, PSMD10, PSMD5,
PSTPIP2, PTGER4, PTX3, RAB40B, RAD54B, RASGRP1, RB1, RBP1, RFK, RHOB, RNASEH2A, RNF130, RNF138, RNFT1, RPL36, RPRD1A, RUBCNL, RUVBL1, SAXO6, SCAND1, SDC2, SEC23A, SELENBP1, SESN1, SKP2,
SLC26A3, SMCHD1, SPA17, SPART, SPATA7, SPIN1, SPINK5, SUB1, SULT1B1, TAF9B, TAGLN2, TFF1, TFF3, TGFBR2, TIA1, TIMM9, TIPRL, TLE4, TLR4, TMEM260, TMEM267, TMSB15A, TMT1A, TPBG, TRMT13,
TSEN2, TSPAN13, TSPAN5, TTC33, TUBA1A, TXNDC9, TYROBP, VBP1, VEGFD, VPS72, VRK1, WASF1, XYLT1, ZBED8, ZCCHC10, ZNF177, ZNF184, ZNF443, ZSCAN31

Down-regulated or lower (248):
ABCC10, ACOT9, ADAM10, ADD3, AEBP1, AIM2, AKR1B1, ANO1, APOBEC3B, APOD, AQP3, ARHGEF2, ARPC1B, ASNS, ASPN, ATF3, AZGP1, BHLHE41, BIK, BIRC3, BMP2, BRD4, BST2, C1R, C1S,
C3, CADM1, CCN3, CD55, CD59, CD74, CD81, CDH1, CDH19, CDK2AP1, CDKN1A, CFB, CHI3L2, CLDN1, CNPY3, COBL, COCH, COL10A1, COL11A1, COL15A1, COL5A2, COL9A2, COMP, CREB3L2, CRIP1,
CRISP3, CRISPLD2, CSGALNACT1, CSNK1E, CTSK, CXCL5, CXCL8, CYB5R1, CYB5R3, CYP1B1, DCN, DDX21, DDX42, DENND2D, DIPK1A, DNAJB2, DUSP5, ECM1, EGFL6, EGR1, ESYT1, ETV1, FAM50A, FBLN1, FBXO2,
FHOD3, FIS1, FMOD, FOSB, GADD45A, GAL, GALNT2, GAS1, GAS2, GBP2, GPNMB, GPRC5A, GRIA2, GSDME, HDLBP, HLA-DQA1, HLA-DRB1, HMOX1, HSPA1A, HSPA6, IDO1, IER5, IFI6, IGF1R, IGFBP6,
IL6, IL6R, INHBA, IRS1, ISG15, ITPR3, JAG1, KCNK3, KDELR3, KLF6, KLHDC10, KLHL21, KLK10, KRT14, KRT15, KRT17, KRT6A, KRT81, KYNU, L1CAM, LAMB1, LAMB3, LAMC2, LEF1, LGALS3BP,
LIF, LRRC15, LRRFIP1, LTBP3, LUM, MAFB, MAL, MAP4K4, MBP, MET, MFAP5, MIA, MICAL1, MICALL2, MLXIP, MMP1, MMP11, MMP13, MMP7, MOCOS, MPRIP, MXRA5, MXRA8, MYO6, NAMPT,
NAV2, NBL1, NCOR2, NFE2L3, NFKBIE, NGFR, NPC1, NR4A2, OLFML2B, PACSIN2, PARP12, PDGFRL, PDLIM4, PDZRN3, PEG10, PERP, PFKFB3, PFKP, PGGHG, PHLDA1, PHLDA2, PIEZO1, PIK3CD, PKD2, PLA1A,
PLAU, PLOD3, PLXNB2, PLXNC1, PLXND1, PMEPA1, PON2, PRDX4, PTGES, PUS7, PVALB, RAB17, RAB20, RAB38, RAI14, RBPMS, RELB, RHBDF1, RTP4, SARAF, SAT1, SCPEP1, SERPINA5, SERPINB5, SERPINE1,
SERPING1, SFRP4, SH3TC1, SLC12A8, SLC16A6, SLC20A1, SLC29A1, SLC2A1, SLC2A3, SLC39A14, SLC43A3, SLC75A1, SLC7A5, SLPI, SNAI2, SOX10, SPATA20, SPEN, SPR, SPRED2, SSPN, ST3GAL1, ST6GALNAC2, STC1, SULT1C2,
TAOK3, TES, TFPI2, TGFBI, TIMP3, TM4SF1, TMC6, TMEM255A, TMPRSS3, TNC, TNFAIP3, TNFRSF10B, TNS3, TRIP12, TRIP6, TUBA4A, TUBB2B, VDR, VOPP1, VTCN1, WFDC2, YIPF3, ZFP36
